# methocarbamol-7467

Organism: Homo sapiens
Source: Harmonizome dataset CMAP Signatures of Differentially Expressed Genes for Small Molecules
Set type: small molecule perturbation
Association: gene-small molecule associations by differential expression of gene following small molecule perturbation
Measurement: gene expression by microarray

Increased expression (97):
- ALDH7A1 (aldehyde dehydrogenase 7 family member A1)
- ANTXR1 (ANTXR cell adhesion molecule 1)
- AOX1 (aldehyde oxidase 1)
- AP2A2 (adaptor related protein complex 2 subunit alpha 2)
- AQP3 (aquaporin 3 (Gill blood group))
- ASAP3 (ArfGAP with SH3 domain, ankyrin repeat and PH domain 3)
- B4GALNT1 (beta-1,4-N-acetyl-galactosaminyltransferase 1)
- BAIAP2 (BAR/IMD domain containing adaptor protein 2)
- BFSP1 (beaded filament structural protein 1)
- CALML3 (calmodulin like 3)
- CBX7 (chromobox 7)
- CD248 (CD248 molecule)
- CD70 (CD70 molecule)
- CD80 (CD80 molecule)
- CDC42EP2 (CDC42 effector protein 2)
- CEACAM3 (CEA cell adhesion molecule 3)
- CFLAR (CASP8 and FADD like apoptosis regulator)
- CHRNA9 (cholinergic receptor nicotinic alpha 9 subunit)
- CORT (cortistatin)
- CUZD1 (CUB and zona pellucida like domains 1)
- DVL3 (dishevelled segment polarity protein 3)
- DZANK1 (double zinc ribbon and ankyrin repeat domains 1)
- EPN1 (epsin 1)
- EVA1B (eva-1 homolog B)
- GADD45B (growth arrest and DNA damage inducible beta)
- GAMT (guanidinoacetate N-methyltransferase)
- GAP43 (growth associated protein 43)
- GSTCD (glutathione S-transferase C-terminal domain containing)
- HLA-C (major histocompatibility complex, class I, C)
- IGFBP3 (insulin like growth factor binding protein 3)
- IL12RB1 (interleukin 12 receptor subunit beta 1)
- INO80D (INO80 complex subunit D)
- IQCK (IQ motif containing K)
- ITGA3 (integrin subunit alpha 3)
- ITGA8 (integrin subunit alpha 8)
- KLF6 (KLF transcription factor 6)
- LARP7 (La ribonucleoprotein 7, transcriptional regulator)
- MAFB (MAF bZIP transcription factor B)
- MAP4 (microtubule associated protein 4)
- MAPK14 (mitogen-activated protein kinase 14)
- MARK4 (microtubule affinity regulating kinase 4)
- MDM4 (MDM4 regulator of p53)
- MID1 (midline 1)
- MIR9-1HG (MIR9-1 host gene)
- MLX (MAX dimerization protein MLX)
- MMP14 (matrix metallopeptidase 14)
- NAAA (N-acylethanolamine acid amidase)
- NCOA2 (nuclear receptor coactivator 2)
- NELL2 (neural EGFL like 2)
- NEURL1 (neuralized E3 ubiquitin protein ligase 1)
- NFKBIB (NFKB inhibitor beta)
- NINL (ninein like)
- NREP (neuronal regeneration related protein)
- NUP62CL (nucleoporin 62 C-terminal like)
- OAS3 (2'-5'-oligoadenylate synthetase 3)
- PBXIP1 (PBX homeobox interacting protein 1)
- PCDH9 (protocadherin 9)
- PIDD1 (p53-induced death domain protein 1)
- PLA2G6 (phospholipase A2 group VI)
- PLCD1 (phospholipase C delta 1)
- PODNL1 (podocan like 1)
- PPARD (peroxisome proliferator activated receptor delta)
- PPIL2 (peptidylprolyl isomerase like 2)
- PPP2R1B (protein phosphatase 2 scaffold subunit Abeta)
- PPP5C (protein phosphatase 5 catalytic subunit)
- PSD4 (pleckstrin and Sec7 domain containing 4)
- QTRT1 (queuine tRNA-ribosyltransferase catalytic subunit 1)
- RAB30 (RAB30, member RAS oncogene family)
- RANBP3 (RAN binding protein 3)
- RCHY1 (ring finger and CHY zinc finger domain containing 1)
- RELB (RELB proto-oncogene, NF-kB subunit)
- RREB1 (ras responsive element binding protein 1)
- S100A8 (S100 calcium binding protein A8)
- SFI1 (SFI1 centrin binding protein)
- SLC44A1 (solute carrier family 44 member 1)
- SLC8B1 (solute carrier family 8 member B1)
- SNCG (synuclein gamma)
- SNTA1 (syntrophin alpha 1)
- STX2 (syntaxin 2)
- TADA3 (transcriptional adaptor 3)
- TAF1C (TATA-box binding protein associated factor, RNA polymerase I subunit C)
- TIMM17A (translocase of inner mitochondrial membrane 17A)
- TMEM121 (transmembrane protein 121)
- TMEM53 (transmembrane protein 53)
- TP53I11 (tumor protein p53 inducible protein 11)
- TRAK1 (trafficking kinesin protein 1)
- TRIM10 (tripartite motif containing 10)
- TRIP11 (thyroid hormone receptor interactor 11)
- TRMT61A (tRNA methyltransferase 61A)
- TTC38 (tetratricopeptide repeat domain 38)
- TTLL5 (tubulin tyrosine ligase like 5)
- WDR91 (WD repeat domain 91)
- YIF1B (Yip1 interacting factor homolog B, membrane trafficking protein)
- YY1 (YY1 transcription factor)
- YY2 (YY2 transcription factor)
- ZMIZ2 (zinc finger MIZ-type containing 2)
- ZNF506 (zinc finger protein 506)

Decreased expression (97):
- ABCB7 (ATP binding cassette subfamily B member 7)
- ACADSB (acyl-CoA dehydrogenase short/branched chain)
- AKR1C3 (aldo-keto reductase family 1 member C3)
- AP1S1 (adaptor related protein complex 1 subunit sigma 1)
- ATAD5 (ATPase family AAA domain containing 5)
- ATP7B (ATPase copper transporting beta)
- ATP8B2 (ATPase phospholipid transporting 8B2)
- BAG4 (BAG cochaperone 4)
- BAP1 (BRCA1 associated deubiquitinase 1)
- BAX (BCL2 associated X, apoptosis regulator)
- BTF3P12 (basic transcription factor 3 pseudogene 12)
- C21orf91 (chromosome 21 open reading frame 91)
- CD82 (CD82 molecule)
- CFD (complement factor D)
- CLASRP (CLK4 associating serine/arginine rich protein)
- COBL (cordon-bleu WH2 repeat protein)
- CORO2A (coronin 2A)
- DCAF13 (DDB1 and CUL4 associated factor 13)
- DCP1A (decapping mRNA 1A)
- DOCK1 (dedicator of cytokinesis 1)
- DVL1 (dishevelled segment polarity protein 1)
- ELMO3 (engulfment and cell motility 3)
- EMSY (EMSY transcriptional repressor, BRCA2 interacting)
- ENTREP1 (endosomal transmembrane epsin interactor 1)
- ERCC5 (ERCC excision repair 5, endonuclease)
- FAAP100 (FA core complex associated protein 100)
- FAM222B (family with sequence similarity 222 member B)
- FAM30A (family with sequence similarity 30 member A)
- FGGY (FGGY carbohydrate kinase domain containing)
- FMO4 (flavin containing dimethylaniline monoxygenase 4)
- FOXRED2 (FAD dependent oxidoreductase domain containing 2)
- FUT1 (fucosyltransferase 1 (H blood group))
- GALNT14 (polypeptide N-acetylgalactosaminyltransferase 14)
- GCNT1 (glucosaminyl (N-acetyl) transferase 1)
- GPR19 (G protein-coupled receptor 19)
- GUSBP3 (GUSB pseudogene 3)
- H2AC14 (H2A clustered histone 14)
- H4C6 (H4 clustered histone 6)
- HDAC4 (histone deacetylase 4)
- HEY2 (hes related family bHLH transcription factor with YRPW motif 2)
- HIRA (histone cell cycle regulator)
- HOXA5 (homeobox A5)
- HP1BP3 (heterochromatin protein 1 binding protein 3)
- IGFBP6 (insulin like growth factor binding protein 6)
- IL17RA (interleukin 17 receptor A)
- IPO8 (importin 8)
- KIZ (kizuna centrosomal protein)
- LGALS3BP (galectin 3 binding protein)
- LINC00115 (long independently transcribed non-coding RNA 115)
- LOC202181
- LRFN3 (leucine rich repeat and fibronectin type III domain containing 3)
- MAPK12 (mitogen-activated protein kinase 12)
- MBNL3 (muscleblind like splicing regulator 3)
- MTCL1 (microtubule crosslinking factor 1)
- N4BP3 (NEDD4 binding protein 3)
- NCAM2 (neural cell adhesion molecule 2)
- NKX3-2 (NK3 homeobox 2)
- NLRX1 (NLR family member X1)
- PAIP2B (poly(A) binding protein interacting protein 2B)
- PARP12 (poly(ADP-ribose) polymerase family member 12)
- PER3 (period circadian regulator 3)
- PHLPP1 (PH domain and leucine rich repeat protein phosphatase 1)
- PIGL (phosphatidylinositol glycan anchor biosynthesis class L)
- RAB33B (RAB33B, member RAS oncogene family)
- RECQL4 (RecQ like helicase 4)
- RPL23AP32 (ribosomal protein L23a pseudogene 32)
- RWDD3 (RWD domain containing 3)
- SCD5 (stearoyl-CoA desaturase 5)
- SIRAL2 (SIR2 antiphage like 2)
- SLC35F5 (solute carrier family 35 member F5)
- SLC39A7 (solute carrier family 39 member 7)
- SLC46A3 (solute carrier family 46 member 3)
- SMG1 (SMG1 nonsense mediated mRNA decay associated PI3K related kinase)
- SNAPC2 (small nuclear RNA activating complex polypeptide 2)
- SOX3 (SRY-box transcription factor 3)
- SPINK4 (serine peptidase inhibitor Kazal type 4)
- SREK1IP1 (SREK1 interacting protein 1)
- ST3GAL5 (ST3 beta-galactoside alpha-2,3-sialyltransferase 5)
- TEAD3 (TEA domain transcription factor 3)
- THRAP3 (thyroid hormone receptor associated protein 3)
- TMEM127 (transmembrane protein 127)
- TOPORS (TOP1 binding arginine/serine rich protein, E3 ubiquitin ligase)
- TPST1 (tyrosylprotein sulfotransferase 1)
- TRMT2A (tRNA methyltransferase 2A)
- TRNAU1AP (tRNA selenocysteine 1 associated protein 1)
- TSSC4 (tumor suppressing subtransferable candidate 4)
- TTC23 (tetratricopeptide repeat domain 23)
- VEGFC (vascular endothelial growth factor C)
- ZFTA (zinc finger translocation associated)
- ZNF16 (zinc finger protein 16)
- ZNF184 (zinc finger protein 184)
- ZNF286A (zinc finger protein 286A)
- ZNF365 (zinc finger protein 365)
- ZNF480 (zinc finger protein 480)
- ZNF552 (zinc finger protein 552)
- ZNF701 (zinc finger protein 701)
- ZNF8 (zinc finger protein 8)
